Gene list: 9-ING-41_NCI-H1792
Species: Homo sapiens
Database: Harmonizome dataset Tahoe Therapeutics Tahoe 100M Perturbation Atlas
Description: 9-ING-41 perturbation in NCI-H1792 cell line (Tahoe Therapeutics)
Set type: drug perturbation
Association: gene-drug perturbation associations by differential expression of gene following drug perturbation
Measurement: gene expression by RNA-seq

Increased expression (100):
- GAPDH (glyceraldehyde-3-phosphate dehydrogenase)
- VIM (vimentin)
- AKAP12 (A-kinase anchoring protein 12)
- ITGA2 (integrin subunit alpha 2)
- NTN4 (netrin 4)
- ABTB2 (ankyrin repeat and BTB domain containing 2)
- SIPA1L1 (signal induced proliferation associated 1 like 1)
- MAGI2 (membrane associated guanylate kinase, WW and PDZ domain containing 2)
- RPS12 (ribosomal protein S12)
- PITPNC1 (phosphatidylinositol transfer protein cytoplasmic 1)
- ENO1 (enolase 1)
- B2M (beta-2-microglobulin)
- SQSTM1 (sequestosome 1)
- RPS6 (ribosomal protein S6)
- IFI6 (interferon alpha inducible protein 6)
- IMMP2L (inner mitochondrial membrane peptidase subunit 2)
- CAMK1D (calcium/calmodulin dependent protein kinase ID)
- RPS8 (ribosomal protein S8)
- MYC (MYC proto-oncogene, bHLH transcription factor)
- RPL37A (ribosomal protein L37a)
- EXT1 (exostosin glycosyltransferase 1)
- RAD51B (RAD51 paralog B)
- KYNU (kynureninase)
- ANGPTL4 (angiopoietin like 4)
- PARP14 (poly(ADP-ribose) polymerase family member 14)
- TPT1 (tumor protein, translationally-controlled 1)
- NHS (NHS actin remodeling regulator)
- SAMD9 (sterile alpha motif domain containing 9)
- EEF2 (eukaryotic translation elongation factor 2)
- RPL31 (ribosomal protein L31)
- RPS17 (ribosomal protein S17)
- RPS29 (ribosomal protein S29)
- HSP90AA1 (heat shock protein 90 alpha family class A member 1)
- EIF2AK2 (eukaryotic translation initiation factor 2 alpha kinase 2)
- LRMDA (leucine rich melanocyte differentiation associated)
- EIF1 (eukaryotic translation initiation factor 1)
- ZSWIM6 (zinc finger SWIM-type containing 6)
- IFI44L (interferon induced protein 44 like)
- RPL37 (ribosomal protein L37)
- RPS3 (ribosomal protein S3)
- RPL23 (ribosomal protein L23)
- BPTF (bromodomain PHD finger transcription factor)
- RACK1 (receptor for activated C kinase 1)
- EDIL3 (EGF like and discoidin domains 3)
- HDAC9 (histone deacetylase 9)
- CD44 (CD44 molecule (IN blood group))
- SOD2 (superoxide dismutase 2)
- NAP1L1 (nucleosome assembly protein 1 like 1)
- MT2A (metallothionein 2A)
- PMEPA1 (prostate transmembrane protein, androgen induced 1)
- RPS19 (ribosomal protein S19)
- INTS6 (integrator complex subunit 6)
- ABL2 (ABL proto-oncogene 2, non-receptor tyrosine kinase)
- RPS27 (ribosomal protein S27)
- ECE1 (endothelin converting enzyme 1)
- PLEKHA5 (pleckstrin homology domain containing A5)
- RPL35A (ribosomal protein L35a)
- ALCAM (activated leukocyte cell adhesion molecule)
- SP100 (SP100 nuclear body protein)
- RPS13 (ribosomal protein S13)
- LOC102724023 (glutamine amidotransferase class 1 domain containing 3B)
- EHBP1 (EH domain binding protein 1)
- FTL (ferritin light chain)
- RPL34 (ribosomal protein L34)
- STXBP5 (syntaxin binding protein 5)
- PLIN2 (perilipin 2)
- AADAC (arylacetamide deacetylase)
- TIMP1 (TIMP metallopeptidase inhibitor 1)
- RPL11 (ribosomal protein L11)
- LHFPL2 (LHFPL tetraspan subfamily member 2)
- RPL32 (ribosomal protein L32)
- PAPPA (pappalysin 1)
- RPL36 (ribosomal protein L36)
- SFTPA2 (surfactant protein A2)
- PLOD2 (procollagen-lysine,2-oxoglutarate 5-dioxygenase 2)
- HIVEP2 (HIVEP zinc finger 2)
- SUMF1 (sulfatase modifying factor 1)
- GLCCI1 (glucocorticoid induced 1)
- RASAL2 (RAS protein activator like 2)
- RPS25 (ribosomal protein S25)
- IFITM3 (interferon induced transmembrane protein 3)
- MX2 (MX dynamin like GTPase 2)
- RPLP1 (ribosomal protein lateral stalk subunit P1)
- RPS23 (ribosomal protein S23)
- CA12 (carbonic anhydrase 12)
- RPL17-C18orf32 (RPL17-C18orf32 readthrough)
- GFPT2 (glutamine--fructose-6-phosphate transaminase 2)
- ANKRD28 (ankyrin repeat domain 28)
- PHF14 (PHD finger protein 14)
- HS2ST1 (heparan sulfate 2-O-sulfotransferase 1)
- RPL12 (ribosomal protein L12)
- STAT1 (signal transducer and activator of transcription 1)
- RND3 (Rho family GTPase 3)
- SEPTIN9 (septin 9)
- FNIP1 (folliculin interacting protein 1)
- IFIT2 (interferon induced protein with tetratricopeptide repeats 2)
- SLC38A2 (solute carrier family 38 member 2)
- IFI27 (interferon alpha inducible protein 27)
- ZFHX3 (zinc finger homeobox 3)
- RPLP2 (ribosomal protein lateral stalk subunit P2)

Decreased expression (100):
- NAMPT (nicotinamide phosphoribosyltransferase)
- HSP90B1 (heat shock protein 90 beta family member 1)
- HSPA5 (heat shock protein family A (Hsp70) member 5)
- RBM39 (RNA binding motif protein 39)
- P4HB (prolyl 4-hydroxylase subunit beta)
- SDK1 (sidekick cell adhesion molecule 1)
- CXCL8 (C-X-C motif chemokine ligand 8)
- CD55 (CD55 molecule (Cromer blood group))
- GOLGA4 (golgin A4)
- KDM2A (lysine demethylase 2A)
- RICTOR (RPTOR independent companion of MTOR complex 2)
- UBR5 (ubiquitin protein ligase E3 component n-recognin 5)
- KMT2C (lysine methyltransferase 2C)
- IGFBP3 (insulin like growth factor binding protein 3)
- ELL2 (elongation factor for RNA polymerase II 2)
- OSMR (oncostatin M receptor)
- DLG1 (discs large MAGUK scaffold protein 1)
- UBA6 (ubiquitin like modifier activating enzyme 6)
- GRB10 (growth factor receptor bound protein 10)
- PTPN12 (protein tyrosine phosphatase non-receptor type 12)
- TMSB10 (thymosin beta 10)
- FAM13A (family with sequence similarity 13 member A)
- RBPJ (recombination signal binding protein for immunoglobulin kappa J region)
- HIF1A (hypoxia inducible factor 1 subunit alpha)
- CNOT2 (CCR4-NOT transcription complex subunit 2)
- LMAN1 (lectin, mannose binding 1)
- PDE4D (phosphodiesterase 4D)
- USP3 (ubiquitin specific peptidase 3)
- KDM3A (lysine demethylase 3A)
- SERPINE1 (serpin family E member 1)
- COG5 (component of oligomeric golgi complex 5)
- SETD5 (SET domain containing 5)
- ERO1A (endoplasmic reticulum oxidoreductase 1 alpha)
- OGA (O-GlcNAcase)
- ZNF292 (zinc finger protein 292)
- BIRC6 (baculoviral IAP repeat containing 6)
- SLC5A3 (solute carrier family 5 member 3)
- PIK3C2A (phosphatidylinositol-4-phosphate 3-kinase catalytic subunit type 2 alpha)
- MEF2A (myocyte enhancer factor 2A)
- GPRC5A (G protein-coupled receptor class C group 5 member A)
- ATP13A3 (ATPase 13A3)
- RAB1A (RAB1A, member RAS oncogene family)
- NPC1 (NPC intracellular cholesterol transporter 1)
- SRP54 (signal recognition particle 54)
- PCBP2 (poly(rC) binding protein 2)
- SPRED2 (sprouty related EVH1 domain containing 2)
- SPAG9 (sperm associated antigen 9)
- COPA (coat protein complex I subunit alpha)
- ITGB1 (integrin subunit beta 1)
- HDLBP (high density lipoprotein binding protein)
- CDH13 (cadherin 13)
- PDK3 (pyruvate dehydrogenase kinase 3)
- PTMA (prothymosin alpha)
- MRPS6 (mitochondrial ribosomal protein S6)
- PDIA3 (protein disulfide isomerase family A member 3)
- SEC23A (SEC23 homolog A, COPII component)
- FTH1 (ferritin heavy chain 1)
- YBX1 (Y-box binding protein 1)
- PARP8 (poly(ADP-ribose) polymerase family member 8)
- RAP1B (RAP1B, member of RAS oncogene family)
- KANSL1 (KAT8 regulatory NSL complex subunit 1)
- PTGS2 (prostaglandin-endoperoxide synthase 2)
- HELZ (helicase with zinc finger)
- NBAS (NBAS subunit of NRZ tethering complex)
- ZFAND3 (zinc finger AN1-type containing 3)
- SUCO (SUN domain containing ossification factor)
- FHIP1A (FHF complex subunit HOOK interacting protein 1A)
- WDR45B (WD repeat domain 45B)
- ARF4 (ARF GTPase 4)
- APBB2 (amyloid beta precursor protein binding family B member 2)
- FBXL13 (F-box and leucine rich repeat protein 13)
- AKAP13 (A-kinase anchoring protein 13)
- FAM20C (FAM20C golgi associated secretory pathway kinase)
- MTSS1 (MTSS I-BAR domain containing 1)
- AP3S1 (adaptor related protein complex 3 subunit sigma 1)
- CD109 (CD109 molecule)
- PIAS2 (protein inhibitor of activated STAT 2)
- MAP3K2 (mitogen-activated protein kinase kinase kinase 2)
- RNF145 (ring finger protein 145)
- SCD (stearoyl-CoA desaturase)
- STRN3 (striatin 3)
- EFNA5 (ephrin A5)
- NGLY1 (N-glycanase 1)
- SS18 (SS18 subunit of BAF chromatin remodeling complex)
- TMEM263 (transmembrane protein 263)
- RB1CC1 (RB1 inducible coiled-coil 1)
- SRGAP1 (SLIT-ROBO Rho GTPase activating protein 1)
- BLZF1 (basic leucine zipper nuclear factor 1)
- ITCH (itchy E3 ubiquitin protein ligase)
- MON2 (MON2 regulator of endosome-to-Golgi trafficking)
- JMJD1C (jumonji domain containing 1C)
- PRRC2C (proline rich coiled-coil 2C)
- FOXO3 (forkhead box O3)
- CTNND1 (catenin delta 1)
- MARCHF6 (membrane associated ring-CH-type finger 6)
- CACNB4 (calcium voltage-gated channel auxiliary subunit beta 4)
- LCORL (ligand dependent nuclear receptor corepressor like)
- EIF2AK3 (eukaryotic translation initiation factor 2 alpha kinase 3)
- ACBD3 (acyl-CoA binding domain containing 3)
- RASSF8 (Ras association domain family member 8)
